CRCGN011_HEPG2_24H:M12
Homo sapiens, Harmonizome dataset Carcinogenome Chemical Perturbation Carcinogenicity Signatures

carbon-tetrachloride 1.23 um perturbation at 24 h in HEPG2 (Carcinogenome)

Set type: small molecule perturbation
Association: gene-small molecule perturbation associations by differential expression of gene following small molecule perturbation
Measurement: gene expression by L1000 assay

Increased expression (39):
P4HTM, INPP4B, ST3GAL5, NUDT9, KDM5A, PEX11A, PFKL, SRC, MAP7, LCN2, TLR4, GPER1, SCRN1, GADD45A, CYCS, LOC122526780, PRR15L, FOXJ3, UCHL3, JADE2, ZNF589, CDK19, BMP4, CNNM3, SPOCK1,
EEF1E1, BIRC2, DYRK3, NR2E1, DPT, CHN1, GUCY1A1, CPVL, GFOD1, CCDC47, KLHL9, SKIC2, MTG1, ZNHIT6

Decreased expression (24):
HSD17B11, TRIB3, CDC20, ST6GALNAC2, PCNA, TLCD3A, OXA1L, WDR7, FASTKD5, RALA, RBM34, SNX11, MTFR1, PLEKHJ1, RTCA, POLR1E, NRIP1, PRPF4, NDP, CALCB, FOS, ATP6V0B, PRSS12, NCF2
